# Cd4 Cd8 Lineage Thymus GSE154670 1

Organism: Mus musculus
Source: Enrichr library RNAseq Automatic GEO Signatures Mouse
Set type: genes differentially expressed between conditions of a GEO RNA-seq study

Up-regulated or higher (250):
Bnip2, Cyren, GM42742, Rgs12, Tmem184c, BC035044, Cfap157, Stap1, Rhoh, Cd8a, Glul, Slc1a5, Slamf6, Ntrk3, Kcna3, Strbp, Vamp1, Nrros, Pdcl, Psd3, Ptrh1, Gm15789, Arpp21, Il4ra, Ezr,
Urb2, Vav2, Dck, Kansl1l, Nebl, Chst10, Nfatc3, Bik, Cers6, Kctd1, Gemin5, Dio2, Lrrc23, Ldhb, Lig4, Lypd1, Bcl6, Il21r, Rcbtb2, Ttyh1, Glcci1, Eaf1, Ap3m2, Usp3, Trpc4ap,
Igfals, Adam17, C1galt1, Nmnat1, Ctsl, Smc4, Cxxc5, Ccn6, Efemp2, Arvcf, Nck2, Thy1, Bmf, Syt14, Aftph, Tigd5, Bfsp2, Camk4, Prrt1, H2ac7, Slc28a2, Lipa, Themis, Dnah14, Spry1,
Tex9, Tapbpl, H2-Q2, Igsf3, H2bc27, GM21830, Ptprf, Ntn1, Gm11881, Spsb3, Gmfg, Gfi1, Tmem121, Cnnm1, Rorc, Gm8774, Vldlr, Ptpn14, Cnn3, Pcm1, Hpcal1, Irag2, Sema7a, Slc37a2, Tro,
Lyst, Cnp, Prrg4, Camkv, Lbr, Rcor2, Aqp11, Zfta, Fbp1, H2bc26, Colq, Ramp1, P3h4, Gm4894, Trav9d-4, Phf10, Ankrd28, Traj11, H1f4, Slc16a5, Tcf12, Gm12630, Cntrob, Slc9a9, Dclre1c,
Trpv2, Efcab8, Idh1, Celf2, Cd24a, Cbl, Traj16, Ighm, Lynx1, Trbv13-2, Nat8l, Cd8b1, Usp11, Arl5c, Pgpep1, Pakap, Csnk1e, Slc30a4, Eif4e3, Dennd4c, Aplf, Rmnd5a, Xrcc6, Hibadh, Zfp358,
Tax1bp3, Esrp2, Zfp7, Ano6, Sh3pxd2b, Anp32e, Ifngr1, Ralb, B3gnt5, Cep170, Sh2d1a, 4930519F09Rik, Mgat1, BC085271, Neil1, Apeh, Pmm1, Cmtm7, Or5m3b, Trim16, Mgat5, Lrrc3b, Ap3s1, Fank1, Rag1,
Mafb, Sla, H2ac25, Tube1, Tsga10, Adam12, Rimbp3, Ephb2, Clic4, Angptl2, Dgkd, Slc43a2, Mr1, Traj23, Agpat5, Zfp709, Insig1, Mettl6, Ift80, Map4, Cd151, Nanp, Spats2l, Cux1, Bambi-ps1,
Fam78a, Snx25, Nsmaf, AC139131.1, Elf1, Nbeal2, Cep70, Cxcr4, Ssx2ip, Trp53inp1, Serinc5, Anxa2, Cdan1, Snx33, Klhl6, Acbd4, Top2b, Lama3, Cfap74, Pik3cg, Mical1, Fbxl12, Ttll12, Ptpn7, Rapgef3,
Slurp1, Garin1a, Tec, Lims1, Ppm1e, Cerk, Dntt, Plcl1, Myb, G430049J08Rik, Fbxo30, Slc28a2b, Edem1, Plin2, Bmal1, Fcho1, Cdc42ep3, Edc3, Trim59, Trim24, Traj21, Plxdc2, Zbed4, Gstm1, Fam8a1

Down-regulated or lower (250):
1600014C10Rik, 9930111J21Rik1, Abcb1a, Acot7, Acsbg1, Acvrl1, Adam15, Adh1, Akr1c12, Anxa1, Apol9b, Aqp9, Arap3, Areg, Arhgef12, Arhgef17, Arhgef6, Arhgef9, Arsb, Art2b, Asb2, Ass1, Atp1a2, AW011738, AW822252,
Axl, B4galnt4, Bhlhe40, Bhmt, Bmyc, C1qtnf12, Capn2, Ccr6, Ccr8, Cd40lg, Cd83, Cdca7l, Cdh3, Cdk2ap2, Cep15, Cish, Cks1b, Coro2a, Cpq, Ctif, Ctla2a, Cxcr3, Cyp2s1, Cyp4v3, Dctn6,
Ddx60, Dock4, Dock9, Dusp23, Ecm1, Efcab3, Eno2, Epb41l1, Epcip, Espn, Faah, Fgl2, Fhip1a, Flnb, Foxp3, Galnt10, Gbp10, Gbp2, Gbp5, Gm10357, Gm10409, Gm11225, Gm15515, Gm17072, Gm17169,
Gm2223, Gm3020, Gm3512, Gm3558, Gm4034, Gm6061, Gm8355, Gm8369, Gnaz, Gng2, Got1, Gpr153, Gpr18, Gpr83, Grcc10, Grip2, Gvin-ps4, Gzmb, H2-Q6, H2-T24, Hdac6, Hint2, Hlcs, Cpd, Hopx,
Id2, Ifih1, Ifngr2, Igfbp4, Ikzf4, Il1r2, Il21, Il2ra, Il6ra, Il7r, Ipcef1, Irf4, Itgb3, Itgb8, Itpk1, Kbtbd11, Kcnip2, Kif23, Klhdc8b, Klra9, Klrg1, Ksr2, Lad1, Lcmt1, Lhpp,
Lpp, Lrrc32, Lta, Ly6a, Map2k1, Mapkapk3, Mboat1, Mboat4, Mctp1, Mettl13, Minpp1, Mllt3, Mmp9, Ms4a20, Mtcl2, Myl4, Myo1e, Myo3b, Myo6, N4bp2l1, Nbn, Ncmap, Neb, Ngp, Niban1,
Nrp2, Nt5e, Optn, Or2v1, Osm, Parp14, Pck2, Pde4c, Pdzk1ip1, Penk, Phldb1, Pla2g4f, Plagl1, Prickle2, Prkce, Pstpip2, Ptgir, Pvrig, Pyroxd2, Rap1gap2, Rasa3, Rbl1, Rcan3, Rcbtb1, Rgs1,
Robo1, Rora, RP23-296K6.1, Rph3al, Rpl9-ps6, Rsu1, S100a4, Samhd1, Sema4f, Serpine1, Setbp1, Sfrp2, Siah3, Sil1, Sipa1l1, Skil, Slc16a2, Slc1a1, Slc2a9, Slc38a3, Slc39a11, Slfn5, Smad6, Snap47, Sntb1,
Sorbs1, Sox13, Sp6, Spef2, Spock2, Ssh1, Sspo, St8sia6, Sting1, Stx1a, Syt11, Tbc1d4, Tex2, Tfeb, Tgfbr3, Tgif1-ps, Thg1l, Tiam1, Tlr1, Tlr7, Tmem154, Tmem164, Tmem231, Tmem50b, Tmem53,
Tmem64, Tnfaip1, Tnfaip8l2, Tnfrsf18, Tnfrsf4, Tnfsf11, Tnfsf8, Tspan14, Ttc28, Ttc39b, Ttc39c, Ttn, Vav3, Vill, Vipr1, Vsig10, Vsir, Wnt3, Xylt1, Zbtb16, Zbtb7b, Zfp213, Zfp281, Zfp467, Zfp862-ps

Study: GSE154670
